# isotretinoin-7315

Organism: Homo sapiens
Source: Harmonizome dataset CMAP Signatures of Differentially Expressed Genes for Small Molecules
Set type: small molecule perturbation
Association: gene-small molecule associations by differential expression of gene following small molecule perturbation
Measurement: gene expression by microarray

Increased expression (99):
ABCB1, AK1, AKR1B1, AKR1B10, ALDH2, ALDH7A1, APC, APOC1, APOE, ARHGEF16, BICD1, C1S, C3, C7, CADPS2, CCZ1, CD52, CD74, CD82, CDK13, CHD7, CPED1, CYP11A1, CYP11B1, CYP17A1,
CYP21A2, CYP39A1, DAGLA, DCN, DENND3, DLK1, DPF1, DSPP, FAM174B, FDX1, FLJ11292, GAS7, GOLGA2, GPX3, GSTA1, HLA-DMB, HLA-DPA1, HLA-DRB1, HMOX1, HOXA4, HSD3B2, IGFBP7, IGKC, IGL, ITGA2B,
KCTD13, KLHL20, LSM4, MAF, MAPK8IP3, MFAP3, MGP, MINDY2, MRTFA, MXD4, NOTCH3, PALM, PDE4D, PEG3, PGP, PRMT2IP, PRSS16, PTGES, PTPN21, QPCT, QTGAL, RALGDS, RARRES2, RGS5, RNF122,
RPGRIP1L, RUNX1T1, SELENOP, SLC7A1, SLC7A11, SNAPC5, SPARC, STAR, SULT2A1, SULT4A1, TIAM1, TMEM63A, TNK1, TOP3A, TRAPPC14, TTLL7, TXLNG, UTY, WDR25, XRCC4, ZNF253, ZNF44, ZNF440, ZNF783

Decreased expression (97):
ABHD18 ACOT8 ADAMTS1 ADAMTS3 AFAP1 AKTIP ANAPC2 ANKRD36 ANKS1A ANXA2P3 ATP7B BAG4 BCL9 BDNF CABYR CCP110 CGREF1 CHCHD7 CNGB3 CNNM4 CST4 CYP26B1 DNAJC22 ELOVL4 FAM50B
FBXL14 FBXL6 GCNT2 GDAP1 GDAP2 GID4 GJC1 GTF2A1 GUSBP3 HDAC7 HIKESHI IL17RA IL33 IRAK4 IREB2 ITPRID2 KLHL27 LYPD1 MAGEF1 MAP1S MLYCD MMP13 MXRA8 MYH15 NABP2
NDE1 NTSR1 PAK6 PAX9 PDE12 PHC1 POLM PUS7L RAB11FIP1 RAB23 RAB3IL1 RCBTB2 RHOBTB2 RIGI RPAP1 RSPH14 RUNDC3B RWDD2A S100A3 SCARA3 SEC14L2 SH3TC2 SIGLEC15 SLITRK5 SMG1
SSBP3 ST3GAL5 SYNPO TAGLN3 TBC1D19 TEP1 TH TM7SF3 TRPV1 TSKU TUBG2 USP18 VWA1 WDR76 ZC3H12A ZNF267 ZNF273 ZNF350 ZNF358 ZNF701 ZNF711 ZNF767P
